# Histamine

Organism: Homo sapiens
Source: Harmonizome dataset DeepCoverMOA Drug Mechanisms of Action
Set type: drug perturbation
Association: gene-small molecule associations by differential expression of gene following small molecule perturbation
Measurement: protein expression by mass spectrometry

A 1H-imidazol-4-yl group substituted at position C-4 by a 2-aminoethyl group. (Chemical Entities of Biological Interest Ontology, CHEBI_18295)

High expression (100):
- ALDH1L2 (aldehyde dehydrogenase 1 family member L2)
- ANKRD24 (ankyrin repeat domain 24)
- LPIN1 (lipin 1)
- TIGD1 (tigger transposable element derived 1)
- ODF2L (outer dense fiber of sperm tails 2 like)
- MT1X (metallothionein 1X)
- CUBN (cubilin)
- ADCY10 (adenylate cyclase 10)
- H1-5 (H1.5 linker histone, cluster member)
- BHLHE40 (basic helix-loop-helix family member e40)
- SAXO6 (stabilizer of axonemal microtubules 6)
- H2AC18 (H2A clustered histone 18)
- H1-4 (H1.4 linker histone, cluster member)
- SPC24 (SPC24 component of NDC80 kinetochore complex)
- TAF1D (TATA-box binding protein associated factor, RNA polymerase I subunit D)
- ZNF142 (zinc finger protein 142)
- PAFAH1B2 (platelet activating factor acetylhydrolase 1b catalytic subunit 2)
- SLC2A4RG (SLC2A4 regulator)
- ZNF275 (zinc finger protein 275)
- PRDX1 (peroxiredoxin 1)
- SOX4 (SRY-box transcription factor 4)
- COA4 (cytochrome c oxidase assembly factor 4 homolog)
- H3C15 (H3 clustered histone 15)
- KATNIP (katanin interacting protein)
- PLEKHA6 (pleckstrin homology domain containing A6)
- RPL32 (ribosomal protein L32)
- SLC25A39 (solute carrier family 25 member 39)
- EEF1D (eukaryotic translation elongation factor 1 delta)
- HNRNPA3 (heterogeneous nuclear ribonucleoprotein A3)
- RPL35A (ribosomal protein L35a)
- XBP1 (X-box binding protein 1)
- MAP3K21 (mitogen-activated protein kinase kinase kinase 21)
- CNTNAP4 (contactin associated protein family member 4)
- RBM8A (RNA binding motif protein 8A)
- DOHH (deoxyhypusine hydroxylase)
- YWHAE (tyrosine 3-monooxygenase/tryptophan 5-monooxygenase activation protein epsilon)
- ANKRD10 (ankyrin repeat domain 10)
- S100A6 (S100 calcium binding protein A6)
- ASPHD2 (aspartate beta-hydroxylase domain containing 2)
- CCT8 (chaperonin containing TCP1 subunit 8)
- ARHGEF40 (Rho guanine nucleotide exchange factor 40)
- RPL27A (ribosomal protein L27a)
- KDM3A (lysine demethylase 3A)
- ANGPTL4 (angiopoietin like 4)
- H2AZ1 (H2A.Z variant histone 1)
- ZNF778 (zinc finger protein 778)
- HNRNPF (heterogeneous nuclear ribonucleoprotein F)
- DEPDC1 (DEP domain containing 1)
- SEMA6B (semaphorin 6B)
- H1-2 (H1.2 linker histone, cluster member)
- TAB3 (TGF-beta activated kinase 1 (MAP3K7) binding protein 3)
- ATP6V1F (ATPase H+ transporting V1 subunit F)
- CORO2B (coronin 2B)
- SNRPG (small nuclear ribonucleoprotein polypeptide G)
- FUBP1 (far upstream element binding protein 1)
- FAN1 (FANCD2 and FANCI associated nuclease 1)
- PPIA (peptidylprolyl isomerase A)
- KDM4C (lysine demethylase 4C)
- KIAA0753 (KIAA0753)
- TMEM64 (transmembrane protein 64)
- RPE (ribulose-5-phosphate-3-epimerase)
- RPS8 (ribosomal protein S8)
- SRSF3 (serine and arginine rich splicing factor 3)
- RLIM (ring finger protein, LIM domain interacting)
- SMIM12 (small integral membrane protein 12)
- NEK4 (NIMA related kinase 4)
- MTAP (methylthioadenosine phosphorylase)
- ARL15 (ARF like GTPase 15)
- PTMA (prothymosin alpha)
- ZNF57 (zinc finger protein 57)
- HSPA6 (heat shock protein family A (Hsp70) member 6)
- PFKFB4 (6-phosphofructo-2-kinase/fructose-2,6-biphosphatase 4)
- ZNF692 (zinc finger protein 692)
- CSTF2 (cleavage stimulation factor subunit 2)
- H2AC21 (H2A clustered histone 21)
- CENPP (centromere protein P)
- PROS1 (protein S)
- EIF4A1 (eukaryotic translation initiation factor 4A1)
- ZNF2 (zinc finger protein 2)
- PEX19 (peroxisomal biogenesis factor 19)
- ENO3 (enolase 3)
- POLE4 (DNA polymerase epsilon 4, accessory subunit)
- PTGES (prostaglandin E synthase)
- INPP5J (inositol polyphosphate-5-phosphatase J)
- EPN3 (epsin 3)
- SPTBN4 (spectrin beta, non-erythrocytic 4)
- FNIP1 (folliculin interacting protein 1)
- UBQLN1 (ubiquilin 1)
- TACSTD2 (tumor associated calcium signal transducer 2)
- SLC6A9 (solute carrier family 6 member 9)
- ERH (ERH mRNA splicing and mitosis factor)
- ADAM19 (ADAM metallopeptidase domain 19)
- RNF17 (ring finger protein 17)
- UBE2A (ubiquitin conjugating enzyme E2 A)
- RPLP2 (ribosomal protein lateral stalk subunit P2)
- GINS4 (GINS complex subunit 4)
- MYCBP (MYC binding protein)
- LSM11 (LSM11, U7 small nuclear RNA associated)
- LEPROTL1 (leptin receptor overlapping transcript like 1)
- CIAO2B (cytosolic iron-sulfur assembly component 2B)

Low expression (100):
AZGP1, FAM193B, SBSN, RHBDF1, SLC7A11, ATF3, RETREG2, MTSS1, SGSH, ZNF264, DNAH2, SLC26A2, PKHD1, COL14A1, MFF, NR4A1, CUX2, ABCA7, HKDC1, ZBED8L, PIK3C2B, NHEJ1, MID2, FTL, HIPK3,
SLC11A2, ZNF410, KLHL22, FBXW7, HOXB7, TMPPE, B4GALT4, BRD7, ZKSCAN2, FBXL17, NR4A2, PLGRKT, VWA5B2, F5, SGCB, SLC30A6, PRG4, PIP, CMIP, HELB, FOXO1, CEP295, LIPT2, RASAL1, SMIM19,
RAB5IF, CHKB, STARD3NL, EPB41, PPP1R15A, MAPKAPK5, CCDC158, ABCC3, JAK2, LAPTM4A, KLHDC8B, FIG4, MSRB2, EPDR1, CCDC88A, PNPLA8, DNM1, ZMYND19, TNFAIP1, CHCHD1, ZNF616, SERINC1, NDFIP1, TMEM192, TMEM135,
PTK2B, CGNL1, TBC1D16, CMTM4, C4BPA, CASP4, GPRASP2, ZER1, ZSCAN26, VMA12, ABCC10, ZNF227, ANKRD16, MARCKS, ERCC6, BBS10, RNASE4, AKTIP, CYBRD1, FTH1, FGF2, ARHGAP21, B9D1, APOE, DENND2D

Link: https://pubchem.ncbi.nlm.nih.gov/compound/774
